Organism: Homo sapiens
Source: Enrichr library LINCS L1000 Chem Pert
Set type: genes differentially expressed after treatment with a drug or compound
Resource: https://clue.io/

Up-regulated or higher (52):
ACO2, ADAM10, ADAMTS8, ADCYAP1, ADGRB1, ADH5, BAHD1, BLVRA, C11orf71, CALU, CCDC59, CD40, CD44, CDK19, CGGBP1, CLCA2, CYB561, CYLD, CYP4B1, DNTTIP2, DOCK6, DUSP3, EI24, ESR1, FEZ2,
GABRG2, HNF4G, HNRNPA3, HSPA13, HSPH1, JPT2, KCNB1, KLHL21, LIPA, LOX, LOXL1, MELK, NOX4, P4HA2, PHGDH, PRCP, REG1CP, RER1, RNASEH2A, RPP38, SLC35A1, SMYD3, SYK, TG, TM4SF1,
VAMP2, ZNF586

Down-regulated or lower (82):
MAPKBP1, PTPRC, LHX1, CALHM2, APOBEC3G, DHX9, ZFAND5, CHRNG, ESRRG, MTCL1, ENPP1, PTPN13, EGFR, ANXA2P2, HIC2, CDH17, GYS1, CEBPB, NGRN, NPRL3, SPAG7, CALY, HS3ST1, KERA, NPM1,
CSF2RA, BABAM2, GDPD5, MYDGF, PLPP1, CRTAP, ABCC8, AKAP9, CCDC15, CCDC33, ZNF862, ADCK2, ILRUN, BTBD7, GTF3A, CTSD, MAN2B1, IL27RA, GALR1, ARHGAP35, GABRA6, AGO1, GAPDH, CDC14B, PCMT1,
HMBS, IQCH, MLN, BICD2, FPR2, AQP1, CACYBP, KNG1, IFNA14, HLTF, ABCC6, ACOX1, CBX3, IGF1R, COPB2, DOP1A, C1RL, COQ8A, TM9SF3, ALDH3B1, HOXD10, PPID, COCH, ALDH7A1, VCL,
CCDC40, AK2, PPP1CA, CSNK2A1, DR1, BRD3OS, GRIN1

Gene set: CPC006 NCIH1836 6H-parthenolide-20.0
